# MGS1200 Murine age2to3mo quad calpain3 KO C3KO v WT GSE33931

Organism: Mus musculus
Source: Enrichr library SysMyo Muscle Gene Sets
Set type: genes differentially expressed in disease samples or models against controls
Resource: http://sys-myo.rhcloud.com/

Down-regulated or lower (42):
Ppip5k1, Noct, Inca1, Tubgcp4, Ahsa2, AI413582, Cd24a, Dstn, Zfp593, Ip6k3, Ggct, Serinc3, Hspa1l, Irf5, Alkbh6, 3110045C21Rik, Plpp1, Egln3, Clu, Anapc15-ps, Smox, Lgr4, Cbr2, Ccdc32, Aga,
Ndufaf1, Dnajc17, Npnt, Msrb1, Gmnn, Trit1, Neto2, Mrps12, Mrm1, Tph1, Slc7a6os, Odc1, Capn3, Slc47a1, AI317395, Psmd8, Cryab

Study: GSE33931
